LJP005 HS578T 3H-geldanamycin-10
Homo sapiens, Enrichr library LINCS L1000 Chem Pert

Set type: genes differentially expressed after treatment with a drug or compound
Resource: https://clue.io/

Up-regulated or higher (70):
SPARCL1, FOLR1, EYA2, SEL1L, IGL, BAG3, IL18, AUTS2, PPP1R15A, CLDN10, IGKV1-5, MMP9, IGKV3-20, NFIL3, CKS2, IGHM, EIF2AK3, CHN2, HMOX1, SDF2L1, WT1, SCGB2A1, HPGD, HSPA1A, ITM2A,
STK39, ARHGEF2, MSLN, ACSL3, XBP1, RNASE1, HSPA6, PMAIP1, DNAJB1, CASP7, CCNG2, COL2A1, HERPUD1, SERP1, ATF3, CHORDC1, IER5, CHAC1, NEAT1, HSP90B1, LOC100505650, MARCKS, SLC7A11, RAD9A, DDIT3,
MECOM, TRIB3, PLTP, PSAT1, TSC22D3, IGLJ3, KAT6B, HSPH1, DEFB1, NUPR1, HSPA5, IGKC, MANF, DNAJB9, DDIT4, SPP1, HP, MEIS1, HS3ST2, BPIFA1

Down-regulated or lower (40):
- CD44 (CD44 molecule (IN blood group))
- GAGE3
- FABP4 (fatty acid binding protein 4)
- PI3 (peptidase inhibitor 3)
- SYNE2 (spectrin repeat containing nuclear envelope protein 2)
- GLIPR1 (GLI pathogenesis related 1)
- TAGLN2 (transgelin 2)
- AK4 (adenylate kinase 4)
- AQP3 (aquaporin 3 (Gill blood group))
- PRR15L (proline rich 15 like)
- TIPARP (TCDD inducible poly(ADP-ribose) polymerase)
- HLA-B (major histocompatibility complex, class I, B)
- NFKBIA (NFKB inhibitor alpha)
- KRT18 (keratin 18)
- YWHAE (tyrosine 3-monooxygenase/tryptophan 5-monooxygenase activation protein epsilon)
- PRKCA (protein kinase C alpha)
- FOSL1 (FOS like 1, AP-1 transcription factor subunit)
- SPOCK1 (SPARC (osteonectin), cwcv and kazal like domains proteoglycan 1)
- MT1X (metallothionein 1X)
- TLN1 (talin 1)
- PLPP2 (phospholipid phosphatase 2)
- S100A7 (S100 calcium binding protein A7)
- SORBS2 (sorbin and SH3 domain containing 2)
- CSGALNACT1 (chondroitin sulfate N-acetylgalactosaminyltransferase 1)
- BST2 (bone marrow stromal cell antigen 2)
- NTS (neurotensin)
- ENAH (ENAH actin regulator)
- SULF1 (sulfatase 1)
- NREP (neuronal regeneration related protein)
- HES1 (hes family bHLH transcription factor 1)
- RAB11FIP1 (RAB11 family interacting protein 1)
- FXYD5 (FXYD domain containing ion transport regulator 5)
- TKTL1 (transketolase like 1)
- EEF1A2 (eukaryotic translation elongation factor 1 alpha 2)
- CD9 (CD9 molecule)
- IER3 (immediate early response 3)
- CD74 (CD74 molecule)
- DDX3Y (DEAD-box helicase 3 Y-linked)
- GSTM3 (glutathione S-transferase mu 3)
- PRDX2 (peroxiredoxin 2)
